Silenced gene: ZNF568
Species: Homo sapiens
Database: CM4AI KOLF21J CRISPRi Gene Perturbation Atlas, Harmonizome

Up-regulated genes (223):
ACKR3, AICDA, ANKS4B, ASAH2, ATP1A4, BAHCC1, BLVRA, BNC2, BPIFC, BTBD19, C11orf71, C20orf204, C6, CABP1, CAMK2B, CAPN14, CATIP, CBLN3, CCDC163, CCDC181, CCDC70, CCDC87, CCL17, CCNB3, CCR4,
CCR6, CD300E, CDH20, CELA2B, CEP112, CES5A, CHST5, CKM, CLCA1, CLEC6A, CLEC7A, COX7A1, CSF3R, CTSG, CX3CR1, CYP4B1, DCTN5, DDX21, DEFB134, DGCR6, DHH, DLK2, DNAAF10, DNASE1, DOK7,
DSG3, DYNAP, EFNA4, ELF4, ELFN2, EPB42, EPPIN, EYA4, FABP12, FABP4, FAM221A, FAM228A, FAM8A1, FBXO47, FCGR2B, FGD2, FOSB, FPR3, GAL3ST2, GCNT3, GJC2, GLT1D1, GMFB, GOLGA6B, GPBAR1,
GPR39, GPR87, GPRIN1, GPRIN3, GSS, H4C12, H4C5, HEATR9, HES7, HGF, HK3, HLF, HLX, HORMAD2, HYAL4, ID2, IFIT1B, IGF2, IGFALS, IL19, ING3, ITGB2, KCNJ1, KHDC3L, KLF1,
KLHL24, LCNL1, LCT, LIPJ, LOC124906010, LRRC73, LST1, LTV1, METTL22, MMUT, MRAP, MS4A4A, MUC20, NANOS2, NMUR2, NOD2, NTRK1, OOSP3, OR2A1, OR51M1, OR56A3, OR56A4, ORM2, OSTN, OTC,
OVCH1, P2RY2, PAPPA2, PCDHB1, PCDHGA2, PF4V1, PFKL, PHF24, PHF7, PIK3C2G, PITX3, PLA2G4D, PLRG1, PLSCR1, POLR2J, POU2AF1, PROX2, PRSS33, PRSS41, PSAPL1, PTGIR, RAD51AP2, RAD51C, RARG, RHOXF2,
RLBP1, RNF135, RPL35A, RTP3, S100P, SART1, SDF2, SEL1L3, SELPLG, SERPINA10, SERPINA11, SFTPB, SHC2, SHCBP1L, SIM2, SLC2A2, SLC34A1, SLC38A3, SLC5A1, SLC5A9, SLC6A1, SLC6A3, SMIM23, SMURF2, SOAT2,
SP100, SPAG6, SPATA25, SPATA31G1, SPEM2, SPRR2A, SPZ1, ST18, SYCE3, SYT5, TAS2R13, TEKTL1, TGFBR3L, THRSP, TIGD3, TLR7, TMC2, TMED7, TMEM176B, TMEM276-ZFTRAF1, TMEM95, TMPRSS7, TNRC6C, TOLLIP, TOPBP1,
TRIM29, TRMT1L, TRPC5, TTC16, TTLL13, UBA7, UBIAD1, UGGT1, USP13, VAV1, VEGFC, VPS37D, VSIG10L2, VSIR, VSX1, YWHAE, ZBBX, ZKSCAN7, ZNF22, ZNF596, ZNF705D, ZNF99, ZUP1
